Organism: Homo sapiens
Source: BioGRID ORCS
Library: Avana (CRISPRn, knockout, Cas9)
Format: Pool, negative selection
Genes scored: 17670
Analysis: CERES
Hit criterion: Score.2 (FDR) < 0.05
Study: Meyers RM (2017), PMID 29083409

Hits (2152):
RAN, SARS1, POLR2J, PSMD7, KPNB1, PSMB3, SNRPD1, PSMA1, SNRNP200, CCT3, RPL37, POLR2L, PPWD1, PHF5A, SS18L2, VPS25, ETF1, DBR1, CDC123, PSMA3, COPB1, CDC45, ANKLE2, SMU1, KIF11,
TBC1D3C, NEDD1, PSMA6, GINS2, DPAGT1, UTP4, SNRPB, RRM2, ATP6V1F, PDRG1, CHAF1B, SRSF2, LRR1, SNRPF, RPL12, CHEK1, RPS20, RPL23, PSMD14, WEE1, FARSB, POLR1C, POLR3A, PCNA, EEF2,
BUB3, RNPC3, POLR3H, RUVBL1, DYNLRB1, ATP6V1B2, UTP15, UBL5, RRM1, POLR2E, RPL11, PRPF19, BUD31, LSM2, ATP6V0C, POLD3, DTYMK, TXNL4A, MYC, COPB2, WDR43, RFC3, YRDC, HAUS1, RPS13,
EIF2S1, RPL27, SF3A2, RNGTT, RPS29, NCBP2, NSF, RPL18, DNAJC9, SNRPA1, SPC24, BRF2, RPL4, MAD2L2, DONSON, PRPF31, HNRNPK, RPS6, RPL19, GINS1, CDK1, SOD1, RPP21, PMPCB, AIRIM,
GEMIN5, NIP7, RPS11, CDK7, NUDT21, SF3B3, SF3A1, LUC7L3, TOP2A, ESPL1, POLR3B, DUT, HSPE1, PRELID1, MASTL, SRSF3, POLE, AARS1, XRCC6, RUVBL2, SF3B5, SBDS, POLE2, SUPT6H, POLR3K,
CLNS1A, CHMP6, KARS1, POLR2I, RPS15A, CDC23, SNRNP25, ZPR1, COPG1, YARS1, RACGAP1, ERH, MVK, TIMELESS, CDC5L, PSMA2, SDE2, FAU, RFC2, SNU13, PAFAH1B1, FBL, SF1, VCP, SNRPD2,
RABGGTB, SMC2, SAP30BP, CIAO3, LTO1, EXOSC8, RPL17, MAK16, RSL24D1, LYRM4, CDC7, INTS11, GTPBP4, ATP1A1, CDC16, RPS16, PRPF8, MIS18A, WDR18, XAB2, CDC27, DDB1, TCP1, SRSF7, NUP85,
COPS5, PPP1R8, SNAPC1, UBTF, SLC39A7, INTS9, PLK1, MTOR, TRMT112, RPA1, YJU2, CDCA8, PSMB6, NARS1, ATP6V0B, RPL14, ZMAT2, ORC6, ARMC7, EIF4A1, ANAPC11, POLR2C, RPS3, ATP2A2, TARS1,
PSMA7, TUBGCP2, POP5, ZNF830, SNW1, SNRPC, XPO1, DNAJC17, ATP6V1A, PMPCA, RBM22, SRP14, SFPQ, SF3B4, ANAPC4, NCAPG, RPL3, PSMA5, HSPA9, SAE1, CIAO2B, NOC3L, DDX56, GPN2, EIF4A3,
U2AF1, DHDDS, ACTL6A, ELP5, ALG2, MCM7, PRIM1, RNMT, DDX49, RPAIN, DHX8, GPN1, CDC20, RPL9, PPP2R1A, COPS6, NOP56, SEC61A1, PFDN2, MARS1, PSMB5, MTBP, EIF3A, RPLP0, MCM5,
NUP93, RPL10A, ALG11, CLTC, RPL24, PRPF38A, TBC1D3H, CENPK, PSMD3, MED30, RBM25, HAUS5, HYOU1, UTP20, POLR1A, THAP1, LONP1, RPL7, SNRPE, INTS6, RACK1, TRRAP, RPS17, RPS9, CHAF1A,
POLR2B, CRCP, PSMC5, ELOB, PRPF6, PDCD2, NAA50, TSR1, RPLP2, LSM7, NOP58, PSMA4, GPN3, TAF1C, CCT4, SUPT5H, CIAO1, USP36, LSM8, CFAP298, NFS1, GGPS1, PSMB4, BUB1B, NACA,
RAE1, TOMM22, PFDN6, NUP133, NCBP1, RPS19, SRP54, CPSF4, RPAP1, SRBD1, SSU72, INTS3, CTNNBL1, SRSF11, ALDOA, POLR2A, COPA, TTC27, CNIH4, TANGO6, IMP4, TIMM10, CTCF, DYNC1H1, FNTB,
CENPN, EIF2B2, SMC4, RPL7A, NMD3, MCM2, EIF3G, USP5, CARS1, RPS24, TUT1, BYSL, DHX15, TAF6, RRN3, UFD1, PHB1, NELFB, U2AF2, NUP43, TRNT1, GUK1, ARL2, DAD1, XRCC1,
MMS22L, QARS1, NAPA, SYF2, RPS14, RBM17, ISY1, POLR2K, UBE2N, EIF5, CNOT3, ISCU, PWP2, TRAPPC3, SLU7, GMPS, RAD9A, YARS2, WDR3, ST20-MTHFS, HINFP, VPS41, CDT1, SNRPG, DCTN5,
NUTF2, CCNA2, PUF60, WDR7, DDX24, RCC1, TYMS, WDR82, WDR75, RRP12, SNAPC5, CHMP2A, RPS8, EIF3D, EIF1AD, NEDD8, ZNHIT2, DHX33, DHX37, PRPF38B, TNPO3, CWC22, DYNC1I2, CENPW, SF3B1,
PDCD11, RPP40, SAP18, KRR1, RABGGTA, NUS1, DDX54, WARS1, RPL18A, IARS2, CPSF2, TRAPPC4, PSMG4, TFRC, NDC80, EMC3, BANF1, EIF3E, GPS1, RPA2, PSMB7, RBBP8, MTREX, EIF3CL, CCT2,
TXN, HNRNPC, RPN1, SBNO1, HMGCS1, PSMC6, XRN2, DTL, NOL9, MCM6, UTP3, EXOSC6, RBM48, CRNKL1, IMP3, GSPT1, GBF1, ADSL, IK, MED11, NPLOC4, TUBB, SNAPC3, EP400, WBP11,
RSL1D1, PSMC1, BIRC5, CDC6, DDX10, SPC25, PAM16, IARS1, POLR3F, FCF1, RPL5, CENATAC, AFG2B, SENP6, BUD23, TRPM7, CAPZB, METTL16, PPP1R10, H3C15, RPL32, SART3, HSPA5, CACTIN, VMA22,
WDR74, URI1, POLR2H, TBCB, SEH1L, NOP10, PRMT1, OSGEP, SMG1, INTS4, ZMAT5, PELP1, RBBP6, ANAPC2, COPS3, PSMD2, NRDE2, NOB1, RPL8, PCF11, GTF2A2, NOL10, DHFR, TARDBP, RBM42,
KIF23, TBCC, ACTR8, SLC7A6OS, HARS1, FEN1, TTI2, KIN, TRIAP1, VARS1, CHMP5, RPS27A, RPL15, U2SURP, SNF8, COPS8, RBM39, H2BC11, PSMD6, ATP6V1G1, FOXD4, RPL23A, RPP30, RBM14, EFTUD2,
AP2M1, HEATR1, DNM2, RPA3, EIF3B, PLRG1, PRKRA, CKAP5, ELP6, DPH3, SYMPK, INTS5, MMS19, SNRNP70, RBM19, HSPD1, SACM1L, NIFK, MRPL33, NUP153, DARS1, GARS1, BUD13, POLR2D, TSG101,
VIRMA, CHD4, VHL, EBNA1BP2, SMN2, DDX20, PSMD1, TRAPPC8, SNRNP27, NOL7, HMGCR, HNRNPH1, RPS28, MARS2, CCNH, RPL31, WDR77, PELO, SF3A3, ABCF1, DDX41, GPATCH1, SNAPC2, VMA12, ILF3,
PKM, YJU2B, TAF5, RPL6, GINS3, GNL2, THOC7, AP2S1, ILF2, CLP1, MCM4, GRB2, LETM1, PHAX, CDC37, RPS12, URB1, KTI12, DDX55, GEMIN6, PSMB2, KRI1, CDAN1, PSMC3, HDAC3,
AFG3L2, RPN2, NVL, NAT10, GAPDH, PPIL4, PRELID3B, ECT2, EIF3I, TOMM40, TBCA, ELP1, CSE1L, CHERP, AURKA, PHB2, LSG1, RPS23, EIF2B3, PKMYT1, POLR1H, CIAPIN1, MED6, TRAIP, HNRNPM,
EIF4E, ARCN1, PRC1, ANKRD20A2P, MCM3AP, WDR5, ALG1, PMF1, RMP64, SPOUT1, PSMD4, POLR2F, YKT6, GINS4, TAMM41, CSNK2B, PCBP2, VMP1, SNRPD3, ZBTB11, PRMT5, POLD1, PAK1IP1, GTF2B, SSRP1,
TINF2, MAT2A, SEC13, MCM3, NOC4L, INTS7, DDX42, RIOK1, IER3IP1, ELP3, CDK9, EEF1A1, UBA2, EXOSC4, MED17, RFT1, VPS4A, DDOST, RPS2, ESS2, CINP, AQR, RANGAP1, TICRR, NLE1,
INTS1, RPL13, NUP160, WDR48, BMS1, TELO2, WDR12, VPS13D, EPRS1, PAF1, FAM25G, SRRM1, GET1, ATP6V1E1, GTF3C2, ALG14, POTEG, TPX2, COPS4, PSMD11, DCTN6, ACO2, TAF7, RPS25, PGD,
PSMD13, MRPL53, CTDP1, SON, RPL38, GRPEL1, FMC1-LUC7L2, MOCS3, PSMD12, MRPL57, CSTF1, UBR4, CPSF3, GTF2A1, HAUS6, ATL2, TMED7, ZNF207, ROMO1, CPSF1, ECD, SRFBP1, PPP1R12A, RPS18, COPZ1,
FAM86B1, NOP16, RRS1, RBM8A, TTI1, TUBG1, DMAP1, KANSL3, WDHD1, MVD, NDUFAB1, MED8, MIS18BP1, TERF2, PAXBP1, PABPN1, RTF2, NFYB, EMC1, EIF6, NUF2, RBMXL1, TBCD, CDCA5, PREB,
CUL1, RPS3A, LAMTOR4, NUMA1, GTF3A, ESF1, ZNHIT3, EXOSC10, FBXO5, TUBGCP4, THOC5, HAUS3, RPL27A, RFC5, MLST8, NOLC1, VPS18, EMC7, PSMB1, PCID2, TRAPPC11, UPF2, GET3, MAD2L1, BRF1,
RBBP4, RPAP2, EIF2B4, PPP1R11, PRPF4, POLA2, BRD4, RBBP5, GTF3C6, RAD21, H2BC4, CAD, EXOSC5, OIP5, MEPCE, DDX51, NOL6, MRPL10, MNAT1, RPL37A, CYCS, MFAP1, SDHD, MRPL21, TUBGCP3,
SEC61G, WDR25, NUP98, COASY, SKP2, TRAPPC1, POLR2G, ACTR6, RPS5, MRPL39, RPL17-C18orf32, SPRTN, NXF1, ARIH1, DENR, RNF20, PPAN, SNRNP35, NPAT, KAT8, PPP6C, CSTF3, TUBGCP5, PSMC2, CTU2,
RIOK2, TTC1, LAMTOR2, PTPA, NAA15, NDOR1, GRWD1, CTPS1, PCBP1, NUDC, NOP9, SPCS3, UTP18, ZBTB35, CFDP1, TOPBP1, RBM28, PPP1R2, DOHH, NRF1, TEX10, NOP2, ACTR2, RPL36, AURKB,
BANP, CFAP20, TMA16, PTBP1, SRSF1, HNRNPL, PIK3C3, ANAPC1, WDR55, ABCE1, LSM3, GTF2E1, NUBP1, RRP1, NKAPD1, GTF2H4, WDR24, TOP1, RPLP1, UBE2M, RPP14, RGPD6, PRPF40A, PPP2CA, THOC1,
PPARGC1B, EIF4G1, POLR3D, SMNDC1, MCMBP, TERF1, CAMLG, MDN1, PGS1, CDK11A, POLR1F, MRPL43, DHPS, POP1, AFG2A, CDIPT, TFIP11, CWC27, MRPS23, YPEL5, MPHOSPH10, UMPS, ZNF407, PPA1, RTCB,
VRK1, METTL14, DNAAF10, RFC4, SNUPN, TPR, PPIE, NHLRC2, LRRC37A3, SMC3, CPSF6, MYBBP1A, COX7C, SNIP1, PPP1R7, RAD17, POLR3E, SRRM2, JAZF1, EIF2B1, DIS3, LIG1, GMPPB, SNAPC4, SPCS2,
AHCY, SFSWAP, KIF18A, PPP4C, RPL26, CEP192, COPS2, UQCRFS1, WDR1, MRPL27, NSA2, CDK2, FAM32A, EXOSC2, TUBGCP6, PSMG3, PTPN23, CCDC59, RCL1, PLA2G10, CMPK1, CCT6A, DDX23, MRPL4, GNL3,
RPL35, NUP88, AK6, ABT1, ATP5F1D, SETD1A, PRKRIP1, TGS1, XPO5, IPO11, DHX16, METAP2, TPT1, TOP3A, EIF4G2, PI4KA, TMX2, ZCCHC9, SHQ1, TCOF1, GTF2H1, GTF3C1, EIF2B5, SDHB, CCT5,
RTRAF, NOP14, CHMP1A, VPS28, SMG5, CIP2A, ZCRB1, TSPYL5, MRPS21, CDC73, DDX27, H2BC6, TAF10, DDX18, NUP54, UQCRH, ATP6V1C1, METTL3, GMNN, GOSR2, ZNF559, CENPA, NCOA4, ORC1, HNRNPU,
TMED8, SEM1, AKIRIN2, CDC40, COG3, UBE2L3, SRCAP, POLR1B, BORA, NUP62, PRPF3, EPN3, LAMTOR3, PRORP, GOLGA6L1, CWF19L2, POLR1E, AHCTF1, EIF3M, PMVK, NOP53, EEF2KMT, HIRA, SPDL1, BDP1,
VPS33A, EIF5A, RPS19BP1, CCDC174, NUP205, SOD2, TAF8, MRPL18, THOC3, OR4F4, ANAPC5, HUS1, STX5, EEF1G, CDC42, PSME1, TRAPPC5, EXOSC7, INTS8, HARS2, PES1, SUPV3L1, ZNG1B, EIF3F, BCAS2,
PPIL2, ACTR10, LSM5, ATR, FDXR, ERCC2, PNKP, CENPT, KRABD5, NMT1, POLD2, ZC3H18, MED26, SRP19, NAE1, TUBA1C, RNPS1, DNAJA3, ARGLU1, PGAM1, CHMP7, MRPL49, EWSR1, RPTOR, ZNF335,
BRIX1, UBIAD1, TUBA1B, RRAGA, CHCHD4, NDUFS5, SRSF10, NSMCE1, TIMM44, SRRT, SKIC8, UBE2I, GEMIN4, UROD, SART1, NUDT4, SF3B2, NAF1, FANCM, POLE3, NOM1, CHCHD1, CENPH, HSPE1-MOB4, BUB1,
PPP1R15B, LSM4, TMEM167A, RPL7L1, TONSL, SIN3A, DCTN2, CCNL1, REV3L, RRP7A, GNB1L, IPO7, RPE, ACTB, CUL2, GTF2F2, INCENP, NHP2, YY1, RPSA, URM1, POLR3C, MRPL15, MTPAP, INTS2,
SRP72, ATP5F1C, MED28, EMC4, GEMIN7, OR1J1, SRP68, H2AC20, CFL1, EIF3H, NRBP1, MED22, AAMP, PCYT1A, TIMM13, NUP107, PRPF18, TBL3, TMEM258, LRPPRC, ATP5ME, FIP1L1, ELP4, ERCC3, DHX36,
SNRNP48, LEMD2, PFDN1, NOPCHAP1, ATP5F1E, ZSCAN20, TTC4, ADAR, SUGP1, ISCA2, UNC50, NOTCH2NLA, WDR83, RPAP3, DNM1L, EFL1, WDR70, ATP5F1B, USPL1, GTF2H2C, EARS2, ZFP69B, CHORDC1, SEPHS2, COPE,
NOL11, TICAM2, EXOSC9, NCAPD2, OGDH, GFM1, COG1, GOLGA6A, CCAR1, PRDM10, CTR9, RPS15, MRPS34, LARS1, LTV1, ELL, H2AC18, MRPL12, HSCB, LINC03124, HJURP, NELFA, PTPN11, H2BC13, CLASRP,
MFN2, SYS1, SCFD1, CNOT9, H2BC14, WDR46, GFER, DDX59, XRCC5, MRPL32, CEBPZ, H2AZ1, PSMD8, ELP2, TXNRD1, MOG, ATP6V1H, PNPT1, ZC3H8, POLG2, YAE1, EXOSC3, ZNF574, NR2C2AP, PSMC4,
POP7, H2AC13, CCT8, VPS51, RAC1, RMI1, MRPS22, FGF10, NBN, EXOC7, ST20, PLK4, AHCYL1, DIMT1, TOMM20, UFM1, FNTA, LAMTOR1, SASS6, TP53RK, DDX5, GJA3, LSM6, ELAC2, NOC2L,
CHTF8, TSEN2, USP7, MIS12, RANBP2, YEATS4, NUP155, MED7, PFN1, C19orf53, STRN, NUP50, GTF2E2, YBX1, SIVA1, AARS2, HAMP, ELOA3BP, RPF1, CCDC12, SUMO2, TFDP1, TSEN54, ALYREF, HAUS8,
SRPRA, LOC7795, H2AC12, DHODH, NAA20, RPL34, BRAT1, THAP11, SKP1, MRPL38, ACIN1, UQCRC2, IFT70A, MSTO1, FARSA, HYPK, GLE1, RBX1, COG4, RRP15, DICER1, UBA3, MRPS14, RSRC2, BCLAF1,
NUBP2, MRPL45, NSMCE3, TUBB8, USP37, USP1, FARS2, CFD, PFDN5, MRPL14, TMED2, PDAP1, CRLS1, CENPS, KANSL2, COA7, UTP11, COX17, NPIPA1, CCNK, MED4, ATP5MF, GOLGA8K, SP2, DDX11,
WWTR1, MRGBP, RBAK-RBAKDN, DNTTIP2, ARPC3, AGAP6, FXN, HEMK2, DNAJC8, NAA25, PPRC1, ATRIP, TFAM, MRPS11, IPPK, SNRNP40, ZNG1C, MRTO4, SMG6, METTL17, DHX38, ALG1L1P, H2BC15, SMARCB1, ELMO2,
PSMG1, HAUS4, PTCD3, UPF1, AATF, H2AC6, DCLRE1B, DSCC1, EXOC8, NFYC, SF3B6, TIMM23, ZFC3H1, PPP1CA, DLG1, CHTF18, KRTAP5-7, CNOT1, PDCD5, EXOC5, NAPG, MRPL55, KCMF1, PARS2, USP8,
DHX9, YTHDC1, COX6C, THG1L, NBPF3, PPIA, WDR26, BOP1, RPS27, DDX46, SCAP, PRDX1, ISG20L2, GALP, MRPS5, SLC25A3, CMTR1, OR4N2, POLG, TBP, RARS2, IPO9, PWP1, MRPS24, NUCB1,
TTK, TPP2, BTF3L4, GTF2H2, SGO1, BCAR1, TIPIN, SUPT16H, H2AC4, MRPL16, C1QBP, MKNK1, CWC25, MRPS12, TSLIG3B, OPA1, UBAP1, CYC1, MRPL46, CEP131, MIOS, SERBP1, SEC61B, NELFE, SUGT1,
ABCG1, EGLN1, UBA52, COX5B, ASB4, SAP130, EEF1B2, UBC, PPM1E, TTF2, HGS, UQCRB, TRMT10C, POGZ, PPP1CB, YEATS2, GEMIN2, ITGB7, MRPL34, COX5A, PC, OR7D4, MRPL3, ZNF317, DNAJA1,
TWNK, MRPL9, FDX2, CXXC1, RNF14, DSN1, TXNL4B, COX10, AQP7, SLX9, CENPC, E2F1, MRPS7, DDX47, UBE2H, ZNG1E, VPS39, FTSJ3, SSB, VPS35, SDHC, RUMY2, H3-3A, ANLN, 729574,
LENG8, SEC16A, CDC26, DDX19B, ZBTB17, SLC39A10, APC, FOXK1, MRPL35, TAF12, PPA2, MON2, ICE2, MRPL17, MIMS1, LARS2, RTTN, DDX39B, H2AX, FAAP24, HLA-C, ADAT2, POLQ, STX18, INS,
RNF4, DHX35, PNN, ZNF622, SLC35B1, UXS1, PYM1, EIF3L, RPS7, ZNF816-ZNF321P, RPL13A, ZNF492, GLRX5, RARS1, PDZK1IP1, JUN, TSFM, VARS2, KDM2A, HSD17B12, RTF1, UBE2D3, FPGS, OR11H1, MRPS6,
IFITM3, PSTK, COQ4, TIMM29, TAF1D, PPIL1, LCE1C, MRPL41, HNRNPA2B1, MRPS16, NDUFB4, RNASEK, FRG2, E4F1, METAP1, PTCD1, RPIA, TIPRL, TROAP, MRPL13, INTS12, MRPL20, CCDC86, RPL41, CHMP4B,
NOL8, DDX19A, DMXL2, WNK1, TBC1D3B, EIF4B, NCAPH, EMC6, URB2, TIMM22, PDCD7, GAR1, UBE2Q1, ZNF382, SDHA, ICMT, RPUSD4, MINDY2, KIF18B, H3C13, CENPX, GGTLC2, TARS2, UTP23, SMC5,
MRPS18A, MRPS10, MIPEP, NCAPD3, KLC2, MRPS28, KAT5, RPL28, KANSL1, DLST, ZNF254, OSTC, MRPL54, MRE11, SMARCA5, RCC1L, HOXD13, ZNF468, NBEAL1, CCDC144A, DNAJC11, SRPRB, NUCLEOLIN, SURF6, EIF2S2,
KATNB1, ADSS2, DR1, ARRB1, PRRC2A, LRRC37B, CRKL, GSTT2B, MAX, FASTKD5, TRIT1, BET1, POP4, NUP214, GTF3C3, CDK12, ZNF676, ITGAV, GRSF1, TIMM9, CFLAR, ZNF217, NDUFB8, SGF29, RFC1,
RPL30, SKA3, MRPS18C, TAF6L, MAEA, DCTN3, NUP58, TPI1, EMC2, PTPMT1, SPDYE2, NDUFB6, PSMG2, MYADM, BCL2L1, NDC1, UBA5, SLC25A26, MRPS31, C9orf78, KRT10, ARF1, ATP5MG, DCTN4, UQCRQ,
MICOS10, EXOC2, MTRNR2L8, DIDO1, STN1, WDR73, OR2T3, TSEN34, PIK3R4, ZC3H13, TOR2A, POLR1G, POLRMT, ATIC, SEC63, PAICS, MRPL2, TBCE, OR2A4, RINT1, VEZT, ARHGEF7, MBTPS1, OR5K2, IPO13,
CEP43, ZNF442, MRPL47, POLE4, GTF3C5, UQCR10, PDE12, NDUFAF8, ZFP90, RPS10, XRN1, DDX1, DNMT1, DCPS, ZNF236, OR2A1, STARD7, ICE1, OTOP1, LIG3, MRPL40, EXOSC1, CHTOP, ELOC, COG2,
COX15, LINC02875, CPOX, MRPS9, MED10, OLFML3, MED18, RICTOR, TUSC3, IST1, MRPS18B, WTAP, CAP1, ATP5PB, KRTAP4-2, PDCD6, FDPS, VPS37C, DHFR2, SUPT4H1, SARS2, ELL3, BOLA2, MYCBP, GGT1,
NDUFS3, OR2T5, H2AC14, ZNF24, UTP6, ATF4, ETFB, MTRFR, FNBP4, MZT1, TNNT2, GLRX3, RPP38, RBM33, MANF, TEFM, SLC7A5, TFB2M, CCT7, NSMCE4A, SIGLEC14, DOLK, MRPL50, HMGN2, MRPS27,
IDH3A, ZNF687, NPIPB5, EXOC4, CTU1, TBL1XR1, SRP9, AURKAIP1, RNF40, EXOC1, TADA3, ZNF511, OR1E2, MST1, RIF1, H2BC10, DDX21, SYT1, ASB6, WDR36, MED29, DDX52, GOLGA6L6, SETDB1, MRPS35,
MRPL36, CCDC144NL, TRMT5, MRPL51, ITGB5, RHOQ, ACD, TEN1, MRPL23, ZMYND8, RAB35, NDUFA11, STIL, PPAN-P2RY11, SCD, CENPS-CORT, NFYA, DOCK7, EIF5B, CEP85, GON4L, ATP6V0D1, DEK, SDAD1, EXOC3,
HSF1, CENPE, ASF1A, ZNF638, TBC1D3F, CCNB1, METTL1, E2F3, ITPK1, MED31, INTS10, DDX6, TVP23C, MRPL37, NUDCD3, VPS37A, TCERG1, ABHD11, GTF2H3, PDS5A, STRAP, KIF2C, TADA1, ACTR5, RRP9,
LENG1, NDUFS1, RNF5, H2BC17, UBE2C, SRSF6, DPY30, LIAS, GOLGA8M, VPS29, PET117, TACC3, CHMP3, NELFCD, PISD, ARGFX, POU5F1B, PRAMEF6, MKRN1, FANCF, TAF13, RB1CC1, NBPF11, CCP110, ZC3H11A,
MED21, CCND1, THAP12, NUFIP1, DBF4, TMEM127, MRPL28, KRTAP19-3, SPTSSA, SPATA31A6, XPOT, NCAPG2, EPOP, SUDS3, HNRNPR, DHX30, NDUFAF1, RNF168, BCS1L, MED20, OR2M3, CIAO2A, DYRK1A, INO80, RAB18,
SAMM50, DPH6, TIPARP, FECH, OR2T29, SLC35A1, ANKRD36, PRP4K, NPB, UBQLN4, NDUFB5, CRIPTO, COG8, RPE65, TEDC1, WAC, PSD4, TOE1, CMKLR1, ORC4, MTG2, ANKRD49, RPF2, PLEKHN1, NDUFA2,
DPY19L2, TADA2A, ATP5PF, SLC39A5, SCO1, DGCR8, RPL29, DPH5, RPRD1A, ACLY, GYS1, SDC1, PCSK9, NDUFA6, SSBP1, TUBB4B, AKIRIN1, PDPK1, GLMN, SNRPA, ARF6, CARS2, ATP6V1D, TRMT6, TLN1,
RNASEH2C, TRIP13, TRA2B, INTS14, GPR137, KIF14, MCM10, PNO1, SERF2, CUL3, MRPS26, RAB7A, TKT, COQ2, MAP3K11, PEF1, ENSA, ORC5, ATP5MK, TRIM9, TRIM49C, CYB5R4, ACSL3, STON1-GTF2A1L, ROGDI,
E2F6, NUP35, PYROXD1, NASP, NUMBL, RBM4, TAF5L, KLHL11, NDUFA10, ZNF57, ANAPC15, GPHRA, OBSL1, COQ7, UBXN4, RMND5A, SNAP23, FANCG, WDTC1, ZFR, FAAP20, TMCO6, OST4, CREBBP, FRG1,
NFRKB, ASCL5, CSH2, NAA30, USP17L5, BRK1, EIF1, UNC45A, SPTLC1, SUZ12, MRPL19, NPEPPS, GLIPR1L1, SCNM1, ZWINT, WDR83OS, VPS52, TRIM28, PLGLB2, POTEJ, HSP90AB1, OR10Z1, SEPSECS, SLC4A7, DPM3,
ENO1, PFDN4, SERINC4, DCAF4, SLC25A10, HAX1, MCRS1, ANKRD39, ANKRD18A, TMED10, PPIH, UFL1, SMG8, RNASEH2A, YPEL1, GABPA, FAM229A, MRPS25, RAD51D, UTP25, ADAMTS1, SOCS3, TRNP1, RAD54L, ZNF506,
NDUFA8, DDX17, NOL12, NSL1, MYBL2, PRR7, YWHAZ, CNOT2, LSM11, NDUFA5, COA5, FAM133B, WAPL, PPP4R2, BACC1, CIRSR, WASHC5, GTF3C4, SMARCE1, NDUFB9, RFK, RIC1, KNL1, OR7A10, KRTAP13-2,
CCNE1, SMC6, P3H1, RPUSD3, LARP4, PRCC, GTF2I, ANKRD54, PPAT, AASDHPPT, TRPV3, KRTAP4-7, HMCES, SETD5, NOS1AP, MED9, COA6, ATG9A, DPPA5, RABIF, MRPS2, CBX1, BRD8, ORC3, STIMATE-MUSTN1,
CYP2A13, FPGT-TNNI3K, ADPRS, CHGA, USP50, ZW10, MEX3A, RASSF4, TIMCC, TM7SF2, ITPR1, NDUFB3, MTG1, GNG13, PCDHA4, LURAP1L, CDRT15P3, PPP2R3C, NSRP1, USP10, KPNA2, BORCS5, WDR33, LIN54, MAP1LC3A,
PTK2, DHX29, PROCA1, DDRGK1, OXA1L, HMGB1, AAAS, CORO7-PAM16, ANKRD17, OGFOD1, SNX32, MAP1LC3B, NUP37, KDM8, FAAP100, MMACHC, PSMD9, ACTR1A, DRG1, SQSTM1, PEX11B, PNISR, PRODH2, PPIAL4D, NBAS,
C8orf33, UQCRC1, COA3, NPIPB6, KDSR, NDUFB7, NFKBIE, MRPL44, MRPL24, CLSPN, ANAPC13, DPH2, C16orf86, ZBTB7A, COG7, TMEM200B, FANCA, CARM1, COIL, NBPF15, PIGH, MCAT, CWF19L1, DLD, PPIAL4G,
ERVW-1, AP1G2

Screen: Cell-essential genes in MDA-MB-436
To identify gene hits at an FDR < 0.05, ORCS estimated FDRs for the CERES Avana dataset using customized gold-standard positive and negative sets of genes. The custom positive set included genes essential in at least 90% of cell lines in both the CERES Avana dataset (PMID:29083409) and the 10 lines included in Bertomeu et al. (PMID:29038160). The custom negative set included genes essential in zero cell lines from one of the two datasets and in <=10% of the other dataset.
Cells: MDA-MB-436 (Mammary Gland Tumor Cell Line)
Setup: Timecourse, 21 Days
Phenotype: cell proliferation
